myelodysplastic syndrome DOID-0050908 human GSE19429 sample 750
Homo sapiens, Enrichr library Disease Perturbations from GEO

Study: GSE19429
Set type: genes differentially expressed in disease samples or models against controls
Resource: http://www.ncbi.nlm.nih.gov/geo/

Up-regulated or higher (283):
ICAM3, POLR2H, PTX3, ME2, TENT5A, SEC11A, FSAF1, PRKACB, TALDO1, NME1-NME2, ITM2A, RBX1, NDUFAB1, NDUFB2, ATP5PB, MT1X, DKC1, ARMCX6, BEX1, MEST, HBD, DUSP2, ANXA4, TXNDC5, PSMD14,
PSAP, GOT2, SNRNP25, DLK1, NOP10, CCT4, SMS, RPS27L, GTF3A, CCT3, ODC1, H1-0, ACTB, MT1HL1, RAN, PSMB5, PTDSS1, BOLA3, IFITM3, HCLS1, SNX10, SNHG6, VCAM1, ADI1, PIGP,
SNX3, MORF4L2, MRPS24, TMEM230, HEBP1, MRPS21, FTL, ATP1B1, RPS20, MMADHC, HLA-DMA, KARS1, BEX3, CNRIP1, EPCAM, ALDH9A1, AHSA1, UQCRC1, AP2M1, NOC3L, UROD, EPDR1, TBCA, NDUFA12, TNFSF13B,
NOAZFP, PPA1, AGL, SLIRP, APEX1, MT1H, NOL11, CCL4, ANXA5, CFD, MT-ND4, SHQ1, HSD17B11, MYH10, PDK4, ANKRD27, DCAF6, NMI, POLR2G, RGL1, FABP5, IARS1, HK1, RPUSD4, MRPS35,
MRPL3, TOMM5, GTF3C6, NDUFA8, RAB10, PRIM1, SAT1, GJA1, PFDN5, RFC4, SLC25A3, TST, ATIC, GPAT3, LDHB, HADHB, BTN3A2, PTGER4, MAFB, PRSS21, ADA2, ARL5B, XK, BASP1, GNAI3,
SOD1, STARD7, PGM1, NPM1, HBB, ABRACL, PSMG2, HMGA1, AHR, GCA, LTA4H, RPL36, CAP1, NMU, KCTD12, APOC1, RPA2, TBC1D8, HLA-DQB1, RPF2, HSPA8, DPEP3, RPS19, YWHAG, RAC2,
EIF3H, UBE2E3, HMOX1, EBPL, HSPD1, USO1, PSMB4, RUMY4, SDCBP, OAZ1, MT-ND3, ANAPC13, BZW2, HBA1, BLVRB, MT2A, CUTA, RPL19, RPS23, NCF4, MT1F, TRBV27, CKS1B, MCM2, NDUFS6,
GGCT, IMPDH2, MT-CO1, TRMT112, CD83, CKS2, HLA-E, CLC, CAMP, NUP107, PDLIM1, RPL32, AKR1C3, MACROH2A2, GNPDA1, PRDX1, SNRPG, PSMG1, TM7SF3, GAS5, SNHG8, UQCRH, NOTCH2NLA, TSPOAP1, NDUFB5,
LOC652493, DDX1, SQOR, RPS18, CD163, ANXA2, SNHG32, NARS1, LRRC47, MT-ND2, GARS1, NDUFS5, CSF2RB, HSP90AA1, CXCL8, MAPK6, CREG1, ATP5F1B, THOC3, FHL2, CS, TNFAIP8, CPXM1, WASH7P, ECHS1,
EIF4A1, CCNG1, FNTA, SLC40A1, COMMD3, PDCD10, MFSD1, CYFIP1, HBG2, ATP5MC1, PTGES3, SRI, MTHFD2, VAMP8, LMO2, ARPC1B, NCOA4, OAT, COX4I1, BTF3, MRPL18, RPSA, IFITM2, HLTF, TRIAP1,
NAGK, PLAC8, LYL1, NEURL1B, ACTR3, GEM, TFRC, MT1E, CYTL1, CAMLG, SNHG1, NET1, RPL36A, ASH2L, PCDH9, RPS21, PCLAF, CD5L, SPCS1, DDX39B, LETMD1, HLA-DPA1, ARHGEF6, AIF1, RPL12,
KIT, DSTN, LOC100505937, RPS13, H4C3, RFLNB, MTIF2, SNHG16

Down-regulated or lower (317):
RPL15, NT5C3A, TUBA4A, HLA-A, GAPDH, POU2AF1, RPS26, TYMS, CTSG, MIR23AHG, RPS4X, RPS16, PIK3AP1, TMEM123, TMEM135, ARHGDIB, PPBP, CCDC47, MYADM, FAM13B, BIRC2, DPM1, RAP1B, LDHA, BPGM,
RACK1, IGK, SPINK2, SCHIP1, RPS17, DPYSL2, TPT1, F13A1, NUCB2, SLC38A1, RPS7, KLF6, KLF13, PARK7, NUSAP1, EIF3CL, WDR45B, CIRBP, HNRNPK, BLNK, EDEM1, DUSP1, PIK3R1, HNRNPA3, EAPP,
MYCBP2, NRIP1, PLAUR, RGS2, PGK1, SUMO2, CHSY1, UHRF2, RPL24, EIF4H, DNTT, HPS4, ELANE, CMPK2, MCUB, SRSF3, CD79B, YWHAB, CMTM7, DCK, MYL12A, BACH2, RNF138, UHRF1, CXCR4,
ABHD17B, CA2, PTMA, SRGN, TMSB10, YBX1, IRF2BPL, RPL7, SORL1, HMGB1, HMGN1, RPS6, BTBD3, RPS3, GAB2, GABARAPL2, CAT, SLC38A2, SRSF6, H3-3B, MAFF, BEX4, LOC100510649, SCAND1, CPA3,
RPL13AP6, GNA15, SF3B1, GNA13, ARRDC3, FXYD5, EEF1G, EEF1A1, TMEM50A, SHOC2, NAA50, PROM1, LBR, RNASE2, NEAT1, KLHDC2, CD24, RPS3A, SNRPB, SPTA1, MOB1B, SYPL1, RPS14, RTN4, MDM4,
FYTTD1, ISG20, CXXC5, TMBIM6, EEF1A1P9, RPL6, RRM2, MYL12B, RPN2, ZNF266, GSTO1, UBC, RPL4, RAG1, EID1, PSMA6, CHST15, TRIM73, KLF10, PAG1, NR3C1, HBM, RPL5, HNRNPA2B1, HLA-DRA,
MEF2C, EIF2A, PAN3, PF4, SELL, RPL27, HAUS4, PCNA, EIF3D, RGS1, SMAD1, UBB, PPP1R16B, FLT3, HIF1A, C16orf54, KPNA2, CTNNBL1, IRF8, DDX5, MYL6, SELENOF, DENND5A, RPL30, KLF4,
ZNF367, PAIP2, MPO, TRMT5, YBX3, RPL9, EIF1, MALAT1, GABARAPL1, INAFM2, DENND6A, PRDX5, P2RY14, RPS8, RPS25, MT-CO3, H3P6, ITM2B, IFI30, AREG, HMGN2, C12orf57, TOP2B, TUBA1A, SRSF2,
SERINC1, RUBCNL, METRNL, CD53, MIR1244-3, EZH2, EIF3L, ZFP36L2, PAX5, RPS14P3, GADD45B, MS4A3, TMSB4X, ADNP, RCSD1, HNRNPH1, RPL29, CBX3, YWHAZ, TMA7, RELL1, TUBB, DEFA4, ABCB7, PDE4B,
TUBA1B, EIF3E, NDUFB8, B2M, SMIM3, CRHBP, PHB2, SARAF, LYZ, WASHC4, SYNE3, PPP1CA, ID2, IGLL1, IER2, YPEL5, DUSP6, FOS, CSGALNACT2, FOXO1, CD99, SMIM24, CD9, RPL13, LAPTM4A,
CD69, RPL22, IGFBP7, H2AC6, EEF1B2, RPL7A, TAF7, LOC100507625, MOAP1, TCF4, RILPL2, HLA-DRB4, IGHG2, RPLP0P6, SMAD7, CENPU, KTN1, LAPTM5, CD164, TMEM71, RPS5, AKAP12, DDIT4, HLA-DRB1, GNAS,
GOLPH3, IER3, ELK3, TP53INP1, CDC42SE2, HMGB2, UQCRC2, COXFA4, ATP6V0B, XIST, MME, LRRFIP1, EBF1, VIM, SERPINB2, BHLHE40, ADA, SRP14, STK17B, NACA, TUBA1C, VPREB1, RPL39, DEFA3, VPREB3,
SEC31B, LDLRAD4, JOSD1, BTG1, H2AZ1, TSC22D3, TMEM243, RBM3, ANXA1, SLC2A3, RPL41, MAP1LC3B, CTSL, DKFZP586I1420, PABPC3, YWHAQ, RPL28
